Organism: Homo sapiens
Source: Enrichr library LINCS L1000 Chem Pert
Set type: genes differentially expressed after treatment with a drug or compound
Resource: https://clue.io/

Up-regulated or higher (171):
SULF1, H2AC25, ITPR3, CAMLG, CHI3L1, CCDC85B, CIRBP, DIP2C, PHYH, ANK3, CCND1, IRS2, COL6A1, ST13, DKK3, NCOA3, TUT7, MFGE8, TRIB2, RGS10, F2R, EPS15, AZGP1, TFPI, SPSB3,
MAFF, CEP57, IGF1R, GPRC5B, STX1A, SNHG32, CAPRIN2, COL10A1, EMP1, TTC3, GDPD5, PLAAT3, PLCG2, SEMA3C, CDK19, HLA-DQA1, ITGBL1, COL18A1, SOX4, FST, PRKAR2B, KLF10, G0S2, KLHL21, TSPAN4,
PDGFC, ARID5B, FXR1, FXYD2, NPDC1, AMDHD2, SPATA20, PERP, DUSP3, TYRP1, CCNG2, PXDC1, KRT14, GLS, EIF3D, TNS3, MYC, SLC25A6, RALA, CDK5RAP3, CDH3, YBX3, HEBP1, NT5E, CTSK,
DSP, AHNAK2, H3-3B, ITGB4, HBP1, RALGDS, VAT1, DDX3Y, KRT17, SYNE3, LXN, ASPN, F13A1, IVNS1ABP, COCH, DKK1, SLC35E2B, DNAJB2, NPC1, PTPRO, IGBP1, MCOLN3, TPR, HDAC6, N4BP2L1,
FAM8A1, EIF1AY, SERPINE1, GSN, GPX3, TFAP2A, RAMP1, NPIPB3, BTF3, CD59, PLXNA3, ANXA4, RGL2, CBX7, KRT16, FOSB, KDM5D, DALRD3, TLE1, CCL18, CCL13, JUP, CD24, A2M, STAB1,
WDR13, TOMM20, IGFBP1, KLF6, ABCC3, ZMIZ1, AHNAK, MARCKS, TXNIP, TPP1, IRS1, NMRK1, MNT, MXRA7, SH3BP5, CCDC93, COMP, ETV1, WASHC4, GSE1, FOXD1, KRT19, SELENOP, HMGA2, FLNA,
ANKRD36B, ANXA1, TRAK2, TM4SF1, LEPR, KDM5B, ANGPTL2, COL8A2, MGAT4B, ZNF277, SYNGR3, CBLB, SOX9, SERPINB5, VPS13C, TMC6, LGALS3, ZFTA, PEG3, CYP26B1, KLF11

Down-regulated or lower (151):
AARS1, AKR1B10, AKR1C1, AKR1C2, AKR1C3, ALDH1A1, ALDH2, ARF3, ASF1B, ASNS, ASPH, ATP2A2, BCAT1, BCHE, BNIP3, BST2, CA12, CCND3, CCNE2, CDC25A, CDC45, CDC6, CDK2, CEACAM5, CEACAM7,
CENPU, CEP55, CKAP4, CSE1L, CSRP2, CTPS1, CTSC, CYB5A, DDIT4, DDX10, DHCR24, DTL, DUT, EGLN3, EIF4EBP1, EMP2, EMP3, ENO1, ERAP2, FEN1, FHL1, FKBP14, FOLR1, GALE, GBP1,
GCLC, GINS1, GINS2, GINS3, GLIPR1, GNAS, GRIA2, GTF2A2, HILPDA, HK2, HMGCS1, HSPA5, IARS1, IFI44L, IGFBP2, LMNB1, LRRC59, MAP7, MARS1, MCM10, MCM2, MCM3, MCM5, MEIS2, MLLT11,
MSMO1, MTHFD2, MX1, MYBL2, MYCBP, NAT1, NME1, OAS1, OAS3, P3H2, PCK2, PCLAF, PCNA, PDIA3, PDIA4, PGAM1, PGC, PGK1, PHGDH, PIR, PLAC8, PLOD2, PLS1, PMAIP1, POLE2,
POP5, PPP1R3C, PSAT1, PSME2, PSPH, RAB5IF, RAD51, RAD51AP1, RFC3, RFC4, RFC5, RGS1, RPN2, RRM2, RTN1, SCD, SDF2L1, SELENOT, SHQ1, SKP2, SLC1A4, SLC31A1, SLC7A11, SLC7A5, SLPI,
SNAP25, SNRPB, SQLE, SRGN, STMN1, STXBP6, TARS1, TFDP1, TFF3, TFRC, TIGAR, TIMELESS, TK1, TMEM47, TMEM97, TMPO, TNFAIP8, TRIP13, TUBG1, TUSC3, TYMS, UNC13B, WARS1, YARS1, YWHAB,
ZWINT

Set: LJP006 HS578T 24H-torin-1-0.37
